Organism: Homo sapiens
Source: Enrichr library HDSigDB Human 2021
Set type: gene signatures collected for Huntington's disease research
Resource: https://www.hdinhd.org/

Genes (1668):
BLOC1S5 MEOX1 PALB2 ARRB1 CLEC4A NDUFA11 PLVAP GSTP1 CCDC34 SLC35B1 MS4A6A QDPR EMC1 FCER1A ITGAL PSME3 JCHAIN BUB1B DTD1 C2CD2 COX6B1 GNL2 COMMD7 ATRAID SUCLG1
DDRGK1 KCNK13 ACAT1 PEX26 TPSB2 TOMM40 CGAS SPG7 SLC37A1 ECE2 CCDC32 TRIM21 ABCF2-H2BK1 DCAF4 PPRC1 TXNDC17 CASP5 DHX58 FUT4 PTRH2 RASGRP3 YBX1 DOHH PNOC VPS29
MDH1 OAS3 DSC2 BAZ2B CDCA7 KATNB1 C1QA SNU13 ARMCX1 CCDC43 MRPS17 CXCL10 TSPAN32 IRAG2 NSDHL RPLP1 NDUFAF5 TIMM23B ASCL2 DHX38 PTPN23 GOSR2 GNA15 NAGLU IL12A
POLR2L ZSCAN5DP RPUSD4 SPOUT1 CTSH SPRYD4 MAT2A NUDT3 ATAD3C IVD PFDN6 PI4K2A L3MBTL2 TIMM44 APEH PRICKLE4 TMCO4 CEP162 PSAT1 PPP1R3F SRF FBXW9 PPP2R1A BLNK MR1
SASH1 POLR1C DNAJC25-GNG10 UBE2K SUSD1 SCIMP CAD FIZ1 CALU DAPK1 NUP85 RTL6 IFI35 SPATS2L OSGIN1 ACOX3 LINS1 PAXX PSMB6 MTLN CHAF1A PAM16 TOR3A HECTD3 MLEC
ELMOD2 NCAPG NUDT2 DDOST MFSD12 PSMG2 RPUSD1 AHCY MED12 RANGAP1 SLC2A6 PSMA7 INPP1 VRK3 COPS6 RPS19BP1 OAF OSBPL5 PDSS2 CNTNAP2 PCK2 SMPD2 KLHDC4 AEN RBP7
PDCD5 PSMC2 GFM1 LANCL1 TRAFD1 DUS3L TRAPPC2L KCNJ5 ATP6V0A2 ALG3 FAM185A JADE1 RAD51AP1 FAM78A TP53BP1 MAPKAPK3 MIS18BP1 CEP55 DCTN3 WDR77 CCNL2 PTPN4 HACL2 TXN CIP2A
IQCB1 RUVBL2 ZDHHC12 AKT1S1 GIMAP6 NUDC TMEM134 TPGS2 SUV39H1 TMEM26 BUD23 FCRL1 AP5S1 TSC2 CHST14 TNS1 ANXA2P2 CRLS1 MSRB2 ATF5 ALYREF MCM2 PTCD1 MRPS15 NR1H3
SNRPC NR2C2AP CFP LIN9 FUT7 ATP6V1F LDHA CYB5D1 POLE4 RPP40 SPHK2 IDH3A MCRS1 DHRSX NDUFA10 RAB38 UROD CHCHD3 DYNC2I2 NDUFB3 SCO2 AGTRAP NAF1 ARRDC4 CDK5
RRP7BP LTF MRPL3 SLIRP LMF2 ALDH16A1 COQ9 BUD31 TUBA1A KNOP1 MTMR2 NUDT14 FEN1 COLGALT1 ATIC NAP1L4 TRIM47 DDX39A CRNKL1 OGFR TAPBP KMO CIITA ZC3HC1 ZCWPW1
TUBG1 CHMP2A SLC52A2 ATAD3A PSMD14 CD40LG KIF2C LTB CNDP2 FAM174C DCUN1D5 NDUFAB1 MUC1 RECQL4 ZNF787 C1QC P2RY6 RPL34 DERL3 NUP188 TM6SF1 SFXN4 ATL3 DHX34 ATP2C1
ARHGAP9 IKBKE ATAD2 COQ2 SLC35C1 UHRF1 ITPA IFITM3 ARHGAP27 SNRPD1 MMP25 NRAS PLD6 PITRM1 ANKRD22 FOLR2 DAB2 FARP1 HNMT YWHAB SLC38A12 E2F4 TRIP13 LAD1 FCRL2
DOCK1 SLC25A16 HK3 ZNF362 ENTPD1 TSPAN13 VKORC1L1 WASHC3 PDCD11 PRKCD TPX2 ADRM1 KCNJ2 PGLS GTF3C6 METTL3 THOP1 PGLYRP1 LRMDA POLD3 HDC APOL4 UTP4 POLR3K FAM91A1
RRM1 EIPR1 SLC25A22 SPAG5 GPATCH4 LIPA SRPK2 SLC7A7 LAMC1 ZSCAN5A SLC8B1 TIPE2 RTN4IP1 TNS3 METTL26 FANCI CANX IFI27 ABI3 NEK6 SLC46A1 NDUFB2 OLFML2B RBP1 LAT2
ARMC10 GPX7 PIR LIMK1 GBP1 MCAT AGMAT CDK1 LRPAP1 ZG16B CPSF2 VAMP3 RRP15 SRSF7 MS4A3 PHF11 PCED1B CNPY3 ALDH7A1 COX10 TRUB2 AMY1A MON1B ZNF585B THOC6
RPE RTCA MRPS12 NHLRC2 SLC7A5 WDR12 PCCB JMJD8 CUL9 EMP3 TRIP6 CSNK2B FTSJ3 CSK SIGLEC24P YIF1B CAMK1 HGH1 MS4A2 SMC2 ENC1 CENPP UBE2S ACY1 PSMA5
MFSD1 MAPK13 GNB4 SRPRB LHFPL2 GATB SAMM50 DRAM1 SH3BP1 E2F2 OSM ZNF585A AP3B1 SAMD4A DEPDC1B UBD EIF4A1 DNPH1 PEBP1 TARS1 IARS1 CTPS1 PIWIL2 ENG EIF2B3
KLHL18 CENPF ATAD3B RAD51 UBE2L6 EPSTI1 CEACAM21 TROAP OIP5 SLC45A3 KAT2A PTRHD1 RAD54L PLAU NUP93 SERPINH1 SLCO2B1 ACP2 CENPS-CORT BFAR KIF4A ENO1 BATF CHCHD5 E2F1
PAFAH2 MCUR1 ATF6 EIF6 CPLANE2 DHRS4 COPS7A NFIX PHF19 GBE1 SLC39A11 SLC30A1 LPAR1 SEC22C IFI27L1 BORA KIF11 TEDC2 OSBPL7 FOLR3 CEACAM7 MCM4 BDH1 NAGA DRAP1
MGAT1 AP3D1 MX2 FKBP2 PCLAF SLAMF1 GINS2 NUCB1 ACSL5 KIF14 PLOD1 CKS2 CDK12 MSL3 NBN RNF123 NDN PREB HSCB HEATR1 ANKHD1 NME1-NME2 NDUFS8 METTL1 SURF4
NRP1 NEXN DPH3P1 TSEN2 PSMA1 CDT1 SELENOS CEP152 MED24 GMPPB NEFH NAT10 CLUH NUP205 BTK MRPS11 MPV17 DBI IL3 FUOM TCIRG1 NDUFA9 UBFD1 ACAD9 STEAP3
PHPT1 LY6G5C UBAC1 SLC25A14 LGALS9C PWP1 PDIA6 VASH1 DDX10 CD2BP2 ABHD14A ERAL1 PCYT2 WDR90 RBCK1 RBM18 SGPL1 MGLL WARS1 FBN2 DDX60 DPP9 ZUP1 MRTFA WDR4
USE1 PSMD1 SNRPF FBXW4 TMED7-TICAM2 POP1 TPK1 RBM42 ARMH3 ARHGEF10L CXCL12 ZNF282 PSG4 TTK STXBP2 TMEM208 ESF1 PRICKLE1 LILRA1 HBB GPI ATP13A1 STIL COMMD9 DDA1
EEF2K ALG13 PEX14 NDUFV2 LIF NFE2L1 GLUL POLR3D ZBTB32 SGO1 RRM2 DPP3 ATG7 CYB561A3 HEATR3 ADORA3 ESR1 PI4KB C1S UQCC2 ADAT3 RNF19B INO80 TOP2A MYDGF
DNAJA4 DNAJB11 ARHGAP31 MGST2 CD38 DCAF4L2 NOMO3 GATA2 LILRA2 IL4 KIF24 NOPCHAP1 NDUFA7 KIF4B TREX2 LETM1 ALG10B RPF2 RBM28 NCF1C FERMT3 DPAGT1 KIF20A SLC27A2 IL17RB
UQCRQ GLMP GTF3C2 BRI3 PARP12 STAT2 SARS2 RNASEH2A IL4I1 SLC38A7 RFXANK NOMO1 ERICH1 TEDC1 NOC4L FUBP1 PSG3 CDCA8 ADI1 SLC2A9 GSS TPCN2 MTG1 SLA2 GASK1B
PPARGC1B DGKQ B3GALT6 PARP10 POLR2I FBXO6 IFIH1 ENTPD7 DNAAF5 ST3GAL5 CCL8 LILRA4 COPS3 ODC1 VAMP8 PUS7 SLC36A1 MRPL54 SPIRE1 TRAF3 TMEM176A GIMAP5 NDUFS6 HSD17B14 TMBIM4
SNTB1 PPAN-P2RY11 NLRP7 AUNIP VRK1 ARPIN FEZ2 CTSZ ACSM3 GLA MRPS23 IFI44 FCGRT PSMB8 SKA1 ALKBH2 DMWD ME2 TLR4 UCK2 FAR2 STN1 RCN1 ELP6 LILRB2
FASTKD2 MRPS26 CD84 TGM2 KNTC1 GARS1 MCTP1 TRIM14 PLCB2 CCDC134 KATNIP PARP3 KIAA0753 TIMM21 DGLUCY PSMD2 GZMM TTC39B MRPS24 TM9SF1 AARSD1 CAMK1G AK2 LIG3 SIDT2
SNX8 CDC20 VAC14 HERC6 CYC1 CHAF1B CAPN3 ALG1L2 MCM5 HPS1 MTX1 PRXL2A GINS3 MICOS13 TBCB SLC49A4 NUDT16 RCC2 IL12RB1 NME2P1 PUDP FAM156A PSTPIP2 FES DNAJB12
MICALL1 TTYH3 IFRD2 CLTA PDIA5 TNFRSF14 SLC6A9 GPAA1 RGS12 LAP3 SAR1B DOCK7 RFX1 HAVCR2 PDE6B ACAA1 GRWD1 COMT DYRK4 CKS1B FARS2 POLA2 ZNF593 DOK3 CCDC191
DDX47 COL23A1 BCS1L CCNA2 ASPM PEMT LILRA3 MAF MTFR2 DPCD PDCD2 AGPS ABCF2 GGCT NOP16 NEU1 FAAP24 ITFG1 WHR1 CDC23 NOL6 MARS1 AURKB B9D2 SLC38A5
ACACA NUSAP1 HAMP DPH3 PPP1R8 THUMPD2 GCH1 KIF22 ABCC3 NCF4 FLAD1 MELK RMDN3 FUCA2 BOLA2 CSTF2 TBL3 IL17F LOXL3 OSBPL1A SMIM29 SENP5 TMED1 PCBD1 CAPN1
WDR55 MOB3C INTS3 IL13 SIN3B SLC9A9 IFT38 TUBB6 SLC2A5 KRT75 CKAP2L TFRC CDC25A SNRNP25 MCM10 POLR2G MX1 CD72 ACP5 FLII ZPR1 PRG4 MOV10 P4HB ZNHIT2
NDUFB7 SLAMF8 VPS35L CDK4 C1QBP HBD UFC1 DCTPP1 IDH3B CDCA5 ADCK1 MLH1 TCL1A GNGT2 HAPLN3 CTSK MPDU1 AMY2A RHBDD1 PEPD ATP6V1D TRIP4 GTF2IRD2 SLC39A3 PARVG
MRPL37 ASCC3 UBIAD1 PSG1 MAPKAPK5 IMP4 FOXM1 SLC27A5 MRPL12 SLC6A12 COTL1 SLC37A2 IFI27L2 MVP TTF2 APOBR EIF3B STOML2 TMEM268 SEMA4A SPPL2A SH3TC1 TRPV2 TP53 UQCRC1
TK1 SLC35A2 DUT APOBEC3G DGKA TMEM138 SPC25 PSMB3 PCSK7 TOR4A CCL17 UBE2C PSG6 ZHX1 C2 DPEP2 LMNB2 PMFBP1 GOT2 MPO BPNT2 ISOC2 AMY1B PSMB10 COPE
SF3B5 CHCHD10 FCGR1A CENPE TTC23 PISD CYB561D2 YIPF1 LAMTOR1 EIF2B1 ALG10 GBP3 RBM4B DNAJC3 EARS2 RPS6KA4 MLYCD GINS4 PARP9 TMED3 NADSYN1 EXOSC3 FBP1 ABCC4 LRRC41
FAS NCAPD3 IFITM2 DHRS4L1 SLC25A28 RMI2 NLRP2 MRPL23 PSME1 ITFG2 THOC5 USP5 PAICS CCNB1 SZRD1 TTLL12 APOBEC3H PARL APRT FCER1G SPATA2 UBA7 PDE12 CENPS APOL3
GEMIN6 PSG7 LTV1 HJURP LYL1 TAOK2 TYMS USB1 GPR34 FLVCR2 SLCO4A1 CABIN1 RPS21 P2RY13 NDUFB1 NFKBIB LARS2 MCRIP2 PNPO NDUFS7 ANKHD1-EIF4EBP3 ICAM1 SQSTM1 MS4A6E GOT1
SBNO2 PBK HMMR JAK2 SPRING1 GPS1 PSG9 ENPP2 RASGRP2 RCL1 TXNRD2 CEACAM6 PARVB FARSA DDT ENY2 MRPL27 SIK1 IRAK1 CTNS POP4 BCL3 AFG1L HSPH1 UBE2T
AKR1A1 OSTC C1QB RTN1 PRC1 CSNK2A3 ATP5F1D YARS1 ATP5MC3 MAD2L1 PSMB7 EEF2KMT CENPM TINF2 STAT5A ORC5 XAF1 MYG1 APOL6 PTGES2 EIF4E2 LZIC ESPL1 PTRH1 ACOT11
EMG1 BCKDHA SRFBP1 TPM4 RPEL1 GPATCH2 TUBA1C ALG8 VARS1 BIN1 PLPP3 BRCA1 SETD4 TNFAIP2 HPS5 LILRA6 TMEM126A ATOX1 RAD51D ARHGEF19 EXOSC5 GTF2IRD2B CALR DHRS4L2 ARHGAP10
ACOT7 HNRNPAB RRS1 CARMIL2 CALHM6 DRC9 RNPEP POLDIP2 SLC49A3 SLC38A10 DSCC1 PRR11 NCF1 STAB1 ATP8B4 RFC5 TMEM143 COG7 AP1B1 ARMH1 POLQ PSME2 PSMA2 RRP9 AURKAIP1
SIGLEC1 NIT2 HKDC1 RFC3 GPR137 NACC2 ELAC2 STIP1 RHBDF2 XRCC3 MAN2B2 MGRN1 MYOF NKG7 CEACAM5 CDC25B NTPCR PLEKHG3 PUM3 IQCK POGLUT3 ACOX1 NDUFV1 HMBS INF2
ABHD2 MTERF3 ABHD16A DCPS NUPR1 RRP7A RRP12 PLA2G7 RABL2A PSMG1 HSPE1 L3HYPDH NACA PTGES3L-AARSD1 MYO19 CSF2 SMARCB1 CTNNBL1 ACO2 IFNGR2 APEX1 PPCS SLC19A1 PIGT PVRIG
TSPAN4 PARP14 CARD9 NQO1 MMP9 GMPPA LILRB5 WDR74 NDUFC1 SKAP2 CSRP1 AFG3L2 GUF1 ACER3 PFAS NAA25 TAPBPL PLK4 TRIOBP CTRL TIMM23 ICOSLG MIIP KDELR2 TAB1
SPAG7 CORO1A PEX10 RNH1 FBXO5 TEX264 TANGO2 PNO1 DELE1 SLC3A2 H2AX SLC27A3 PSMB2 NLN SCARB1 TYSND1 DNAJB6 MAN2B1 KTI12 LAIR1 ARSB TRPV4 WDR46 CCNYL3 SLC1A5
DPH2 TUBB4B SLC52A1 WDR81 CCNF ATP5MF MTOR DERA CPNE8 PYCARD SNX11 PPARG MPP1 CEACAM1 UQCRH FIS1 CD300LF PTPA CCDC24 APOL1 NIPSNAP2 DAZAP1 TCTN3 NME2 STAT1
CKAP5 PGD NDUFS4 NELFE HROB DHRS7B QTRT1 TPSAB1 CD40 ARFGEF2 CDKN3 CRELD2 DDIAS ZNF532 KCNMA1 SSNA1 WDR5 RHBDD3 MKKS PMP22 BYSL FRMD3 CXCL11 HYOU1 MED25
ARHGAP4 IKZF4 CD209 ERCC1 EBNA1BP2 JOSD2 SDHB ZDHHC16 PSEN2 TCN2 ELP4 ATP5MC1 APOBEC3F MIS18A DPP7 E2F3 SSRP1 COX8A BHLHE41 LSM7 POLR2E ZNF689 SETDB2 CCNB2 AMER1
GBGT1 BCL2L1 ITGA2B SRM IL2RA CISH NABP2 UNG MTHFD1 PIGW SLC25A10 MRPL24 ZNF35 MYD88 BOLA2B DYSF NOC3L SNX5 CHFR IL12RB2 GALE FASTKD1 DDX56 MYO7A RPS7
ASF1B MCOLN2 VPS51 SLC31A1 NOMO2 GTF2F1 CCN2 MRPL53 ARMC6 RRBP1 NAA20 CETN2 NHP2 PRXL2B CCNYL1 SLC1A3 ATP6V1H LRPPRC FAM156B YARS2 TNFRSF17 IL15RA FAM86B1 DHX35 EXO1
RBM3 BANF1 PLOD3 CD81 TSPAN10 PLAGL1 MTHFS RNASEL RELB DNPEP CCNYL2 G6PC3 RARRES1 UBTF CDCA2 PAK1IP1 NAGPA PES1 MCOLN1 CTSC DSN1 PDK3 HSD17B10 ANXA2 CMC2
COX15 INO80C CSNK2A1 MTPAP CXCL9 NINJ2 BRD8 ACLY BBS1 UAP1L1 IPO4 GPR84 FAM20C PGM2 ECSIT TMEM147 IGSF6 PIGO KIF15 RBMX TRAF2 COPRS STOML1 TDRD7 TNFSF13
SPRED1 ZNF428 PRSS57 TRAP1 NCBP3 DARS2 MARS2 PARPBP DENND1A RPUSD3 NAAA SGO2 DESI1 FDX2 GUSB NDUFS3 ZMYM6 HINT3 SLC38A6 LSS LGALS9B NUP37 ANKRD33 ZDHHC24 BUB1
IFI44L DDTL PMF1 SCCPDH OAS1 GHDC LEO1 ZWINT CLEC10A MVB12B PIGQ RFX5 TMEM101 SH3PXD2B TSR1 SMC4 MRPL15 GMIP MTFP1 NDC1 MRPS7 HDGF ZSCAN29 MTHFD1L USF2
MRPL11 EFTUD2 DIS3L FASN LIMS2 GUCY1A1 NCF1B GSDME CLN6 PLXNA1 RSRC1 APOOL SLC15A3 IL27RA LANCL2 DTYMK PHGDH PSMA3 MMP14 CHTF18 BATF2 RER1 COMMD1 BST2 LILRB1
SLC41A2 STK11IP HAUS4 NRROS KIF20B STK36 DYNC2LI1 ENDOG TRAPPC9 CFAP46 CD163 LRP8 HM13 AMY1C HSPA8 RMDN1 APEX2 SLC5A6 YJU2 CENPN EPHB2 GIMAP4 MLKL POP7 MED27
DCAF4L1 ALK PTPRO E2F5 CASP4 FICD STIMATE PRORP MANF VPS33B CPA3 SERPINB8 MDH2 UNC13D ZNF202 CAMP ALG14 GUCD1 BOP1 UQCRHL ZNF513 RABL2B SPR CENPA LSG1
NUBPL ATP2A2 TRMT61A HEXA RABL3 POMGNT1 DUS1L GLYCTK GIMAP8 LGALS9 SRPX ESYT1 LST1 MTHFD2 ADAP1 MYO5A SACK1D TIMELESS DHX33 TTC27 PDSS1 MOK RAB3IL1 SIL1 TACC3
ZSCAN26 SPATA20 GLRX2 FAH ADPRS APOL2 TBL2 CMKLR1 TAP1 RALB ALG1 RBM4 AIF1 ATP13A2 FAM86B2 PUS1 ARHGEF18 OAS2 LAMP5 LACTB MIPEP IRF9 ODF2 TIMM10 MPHOSPH6
PMF1-BGLAP P2RX7 TOMM22 METTL4 FOXRED1 ATPAF2 APOC1 LY96 LGALS3BP LSM5 MTERF1 DRG2 FAM174A BCL2L2 ATRN XPO5 CDC45 DXO ANGEL1 MAIP1 COA4 B4GALT7 CEP250 RASSF4 LYRM4
ZNF185 SPCS3 ARHGAP1 ITPR2 EIF2B2 APOBEC3B TYMP SNX10 DOLK BRMS1 IDH2 SAP30BP TPR ZNF280D SYNCRIP NFKBIE TIFAB ARHGAP22 TLR2 IGFLR1 APOBEC3D SLC25A3 MGAT4A IPO5 DLGAP5
POLD1 NLRX1 RIT1 PSMB5 AHSA1 ELOVL1 SLC11A2 MRTO4 MAP3K11 TNFSF13B SLC2A8 MRPL21 NANS SEPSECS DNAJC25 SPIB CBS GBP5 URM1 PTPN6 DUSP3 RENBP TRMT1 PSG8 GYS1
DNM1L PTPN2 FN3KRP ABHD12 AMY2B PDIA4 URB2 CHCHD6 LAIR2 UQCR10 HCFC1 RTP4 PMM2 KCNK6 CHEK1 JADE2 MAP4K1 CPT2 FCGR1BP MSRB1 MAL NDUFAF2 LYRM2 MBD3 IPO13
ZSCAN5B SIGLECL1 CCL2 DTL POLE2 MAP3K20 TMED7 MLST8 NCKAP1L PPAN MYBBP1A GBP2 PEX11B BLM HSD11B1 WRN PKMYT1 ZSCAN5C

Gene list: Genes Down-Regulated In Genes Changed In HDACi 106 Vs Vehicle Treated Healthy Donor Blood Cells GSE30933
Study: GSE30933
